# BRD-K37687095_AZD-8330_BT20_3_h_0.04_um

Organism: Homo sapiens
Source: Harmonizome dataset LINCS L1000 CMAP Signatures of Differentially Expressed Genes for Small Molecules
Set type: small molecule perturbation
Association: gene-small molecule associations by differential expression of gene following small molecule perturbation
Measurement: gene expression by L1000 assay

Increased expression (34):
- LMO3 (LIM domain only 3)
- TP53I3 (tumor protein p53 inducible protein 3)
- CCL5 (C-C motif chemokine ligand 5)
- CXADR (CXADR cell adhesion molecule)
- BEX1 (brain expressed X-linked 1)
- PROS1 (protein S)
- FAS (Fas cell surface death receptor)
- 1060P11.3
- GSN (gelsolin)
- RPS4Y1 (ribosomal protein S4 Y-linked 1)
- ADIRF (adipogenesis regulatory factor)
- IGHM (immunoglobulin heavy constant mu)
- BAMBI (BMP and activin membrane bound inhibitor)
- SERPINA1 (serpin family A member 1)
- RAD23B (RAD23 nucleotide excision repair protein B)
- CA12 (carbonic anhydrase 12)
- DHRS2 (dehydrogenase/reductase 2)
- PBX3 (PBX homeobox 3)
- ABHD4 (abhydrolase domain containing 4, N-acyl phospholipase B)
- MAOA (monoamine oxidase A)
- MTSS1 (MTSS I-BAR domain containing 1)
- CD69 (CD69 molecule)
- SLC39A8 (solute carrier family 39 member 8)
- SERPINA3 (serpin family A member 3)
- TMT1A (thiol methyltransferase 1A)
- CD40 (CD40 molecule)
- DLK1 (delta like non-canonical Notch ligand 1)
- SATB1 (SATB homeobox 1)
- IGFBP5 (insulin like growth factor binding protein 5)
- SDC2 (syndecan 2)
- EPS8 (EGFR pathway substrate 8, signaling adaptor)
- SPOCK1 (SPARC (osteonectin), cwcv and kazal like domains proteoglycan 1)
- S100A4 (S100 calcium binding protein A4)
- PEG10 (paternally expressed 10)

Decreased expression (32):
CIAPIN1, PLAU, MYC, FOSL1, DUSP4, MAFF, TRIB2, PHLDA1, BAD, SPRED2, HOXB2, EPHA2, TFPI2, MME, HBEGF, GRB7, AXL, ARL4C, COL3A1, SMAD3, ELF3, IGFBP6, SOX9, PHLDA2, SRGN,
UCHL1, F2RL1, PLAUR, TM4SF1, GDF15, IER3, SEMA3C
